Gene list: BE-27-RQ61_0.01uM
Species: Homo sapiens
Database: Harmonizome dataset NIBR DRUG-seq U2OS MoA Box Gene Expression Profiles
Description: Dose=0.01uM (Novartis)
Set type: drug perturbation
Association: gene-drug perturbation associations by differential expression of gene following drug perturbation
Measurement: gene expression by RNA-seq

Increased expression (12):
SERTAD1, CALM1, TCERG1L, FAHD2A, BLVRB, ATP2B4, ETNK2, TTLL6, HMBS, UFSP1, POLM, MYL6

Decreased expression (1511):
OTUB1, TAC4, CEBPB, CBX1, TECPR1, IDS, DDB2, SURF2, LRRC20, SMUG1, CKAP5, OS9, WDR45, PHLDA2, SYNJ2BP, ALDH7A1, MCM7, RPL22, PARP1, GID8, VAPA, MORF4L2, RAB5IF, RBM10, HSP90AA1,
PITPNA, DAPK3, COMMD1, PSMB2, MRM2, TAF9, PIGU, GNAS, CTSC, ATN1, THOC5, NUCKS1, PRPF6, HSPA5, RAD9A, PHF19, CDC6, APLP2, BCCIP, PDLIM1, CYREN, SSR3, ST3GAL2, CLTC, DUSP14,
UROD, CDC42EP4, LSM5, CNBP, APOLD1, SMIM7, RTCB, ATAD3A, HNRNPA0, HNRNPK, PPA1, WDR6, CHCHD1, GPT2, PRXL2B, MCM6, LHPP, ACOT2, POLRMT, SND1, RANGRF, WDR82, KCTD2, RPUSD1, TKT,
OLA1, TMED10, ENTR1, TOR1AIP2, NUDT5, TCP11L1, MUSK, PRDX1, TRIB3, PSMC4, CCDC102A, PARD3, DCTN6, PSRC1, TMEM134, GPRC5A, ISY1-RAB43, UROS, DYRK4, SPNS1, SRSF1, TPST2, SLC25A38, GLO1, TAF6,
XAGE1A, GPS2, IFNGR1, RPS20, MAGI1, ISOC2, ZCCHC3, SAFB2, CAPZA1, ASB6, COG4, PRKRIP1, KRT34, MAGEA11, SKA2, POLR3D, SEPTIN2, SLC35F2, PLCD1, TAPBP, CTNNBIP1, MCM3, TMEM126B, PLCD3, YME1L1,
MAP1S, MPLKIP, ZWINT, SLC75A1, UQCRHL, IRF2BP2, ZNF655, SUV39H1, FANCA, ITGA3, FN3KRP, GNB5, GSTO1, TOR1B, LEPROTL1, MRPL34, PREB, RAB34, MRPL46, LIMS1, TCEAL4, IVNS1ABP, TOMM20, TRIP13, UBQLN1,
PIGH, FOSL2, MCFD2, GSK3A, UBFD1, GOLM1, NDC80, CDC45, STK11, PRPF40B, EIF2D, HAGH, IST1, DAZAP2, DERL2, TMEM97, SBDS, XRCC6, UBE2D2, FAHD2B, NUDT2, NSA2, HSPA1A, TIMP3, KCTD20,
MRPS7, EIF3I, SLC35D2, ORMDL2, MRPS18B, DHRS7, ZFAND3, RFK, HNRNPR, MIEF2, MRPL30, OGFR, DGCR8, DHRS2, PLA2G15, AGO2, DHX40, SPATA33, ZNF689, RBM5, CTSB, RNF167, ESYT1, AKT2, SF3A3,
RAD51C, CCDC51, NECAP2, CAPN2, FADD, RAN, GOLT1A, HSP90B1, CCAR2, YIPF3, VAC14, USP9X, MYH10, ACTG1, RAB1A, ADIPOR1, MESD, NASP, NOL3, FKBP9, MRPS2, ERGIC2, ACYP1, SFTPA2, ACD,
MALSU1, CRELD1, IL32, TPRA1, CDC42, PARVB, GART, FKBP1C, TCF7L1, PCBP1, SNUPN, MRPL20, GDE1, ITM2B, KCNMA1, ROGDI, CDK5RAP3, UBE2R2, TXNDC11, SERPING1, RPL32, ACYP2, SMAGP, MUS81, USP39,
ANP32B, TGIF1, WBP1, SCAMP2, DDX5, GLRX3, KIAA2013, TRRAP, XPO1, INAFM1, TBC1D5, WDR59, STK11IP, JUN, EBNA1BP2, F2R, COX7B, STAT3, TANK, TAFA5, FAM219B, COQ8A, TBC1D25, HDAC3, HIRA,
REPIN1, IKBKG, MTCH1, SMIM29, RRAGA, RAB11A, HNRNPA2B1, C19orf25, WDR5, DIDO1, PPP2R2D, SYNJ2, UBE2L6, FUCA2, SPARC, SFI1, NKIRAS2, ARHGEF1, HNRNPUL2, CNPY3, PLEKHB2, EIF3B, HGS, FOXD1, HAUS7,
TAF15, RAI14, RDH11, PRELID1, CHMP7, CSK, BID, USP14, SUPT7L, BMPR2, LPIN1, RAB27A, PPP1R26, STYX, UNC13D, MED29, PIKFYVE, HMGCS1, NDUFA12, CERS6, KIFC3, C1QTNF2, SLIRP, SFXN3, PFDN1,
TBC1D13, OLFML3, MSRB2, OTUD5, ANTXR1, SLC10A3, SDF2, MSMO1, CCNY, PHGDH, RRP12, KMT2E, WTAP, CBR1, STARD3NL, TSPAN31, VPS54, KAT5, FAM20C, DHPS, SEMA4B, DCTN2, PPM1G, ZNF787, CDK5,
BTG3, RTF2, ZFYVE21, PINX1, ZNF263, YBX1, TUFT1, GRN, RAB13, PSMC2, POTEF, RMI2, TLN2, CIAO1, MRPL21, ELP3, YY1, PIMREG, PPP6R1, GRB2, BRD3OS, ADAMTS12, BAG1, MMP24, CHERP,
FBXO9, AAGAB, TIMP2, SERPINH1, HERPUD1, RPS12, RCC1, MRPL53, GPX1, UNG, RNF166, DUSP28, CLSPN, CEBPG, GRK3, HINT3, CHAF1B, NEDD4L, METTL23, TOP2A, ANAPC15, HNRNPM, SS18, RPS28, RGMB,
RNFT2, TTLL12, UQCC1, WEE1, MRPL57, EP400, ZBTB5, B4GALT5, SH3GLB1, CALCOCO2, TWSG1, HNRNPDL, TMEM223, LAMC1, ARIH2, DTNBP1, FSD1, POGK, PPP1CA, MIDN, UQCRFS1, PSPH, MAP1LC3B2, KMT5B, PISD,
CMTM3, COMTD1, NIPA1, BIN3, DENND5A, COX7A2L, RPS17, TMED2, ITGA7, SRRD, GNS, UNKL, SEZ6L2, DYNLL1, ZCCHC24, INPP5E, CLPTM1L, REXO2, RAB11FIP4, TLN1, CCT8, TPT1, DSTN, GPR176, HAUS8,
UTP18, ELOC, CENPL, CENPF, RNF8, NEFL, EIF2B4, NDUFAF8, PIK3R3, SRPX, PUF60, ARL16, MACF1, SEPTIN11, TYMS, DPY30, EPHA2, OGA, ARMCX3, ADNP, PRRC2A, RPS24, AKR7A2, CHID1, MICOS10,
ETFA, FLNB, CSNK2A2, KBTBD4, BOD1, PRMT7, PRPF19, AHNAK2, HBP1, TPMT, ARL6IP5, COA5, POLR2B, GPN2, TRIR, AP1S1, FLII, TADA3, MPV17L2, MBOAT2, S100A13, INPPL1, LMCD1, CCDC50, DDOST,
P3H3, MSL3, CTNNBL1, MRM3, RAD51, ERCC2, MKNK2, ZNHIT2, GLT8D1, NSUN4, NCBP1, POLR2J, CNDP2, CALM3, MFF, GTF3C1, RMDN3, NSD1, ANXA10, HDAC11, LYSMD4, ATP11B, RBM3, APBA3, CKAP2L,
TSPO, ZNF395, IFT52, PNMA6A, API5, CENPS-CORT, NAT14, ARHGEF11, CETN2, MED28, G6PC3, SMDT1, SCPEP1, ZBTB42, SH3BP1, THEM4, OPA3, KLC1, RIOX1, GTF2E2, VARS2, ARG2, CENPW, LBHD1, SRF,
MPV17, DUSP7, DHCR24, PTPN9, DDX23, PSORS1C1, EIF4A3, PGF, ATP5F1A, SEC14L2, TOE1, PPP1R13L, THOC3, GNPAT, RBMS1, PARVG, SRSF8, CSNK1G2, SNRPD2, MRPS11, BLOC1S6, CDH13, CLSTN1, PKM, GLIPR2,
EIF4EBP2, NFATC2IP, SDC2, DBI, PRKAR2A, CYFIP2, TMSB10, SCD, CUX1, EXOC5, KIF23, EFTUD2, DNAJC1, RBMX, ATP6V0C, DHRS4, JAGN1, RNF4, LAMB3, LGALSL, SETD3, CDK2AP1, TRIM58, GAREM2, PLEK2,
LYPD1, TMPO, PCNA, PLAGL2, MARK4, MAVS, TECR, MARK3, TMEM53, FOXO6, CSTB, GIGYF1, ALDH1B1, AP3B1, L1CAM, RPS16, MRPS10, DUSP12, SFXN1, S100A10, IKBKE, RRM2, NDUFB4, R3HDM1, PTK7,
CCDC107, QSOX1, USP33, ID3, PDIA6, CCT2, MRPL18, PHLDA1, CACYBP, TRADD, CCNDBP1, SRSF10, ANKS6, NOMO2, SHMT1, FAM229B, ELAVL1, HSPA13, SNRNP27, MAP2K5, COX15, SERBP1, ZNF331, ACTR5, CLN6,
UGP2, TMCO1, MRPL52, COBL, GEMIN7, HYAL3, RPN1, MTHFD1L, SELENOF, NPM1, ZC3H11A, CDC123, VPS4B, TGFB2, TXNL4A, TEX261, QDPR, KCNH2, ADSL, FZD2, DEDD2, ATRX, TRIAP1, EIF4G2, PAPSS2,
AGBL5, EIF4B, HGH1, LOXL2, MRPL35, LAP3, TAX1BP1, TACC3, LAPTM4B, NPR2, PELP1, DNAJC21, DTYMK, IGF1R, CD46, TPI1, TENM2, CSDE1, MSLN, SNRPA, GABARAPL2, HECTD4, ELOA, RPS9, GATAD2A,
SMAD3, KIF3B, PTP4A2, SPTB, XRCC1, FEM1B, VPS35, GUSB, TSNARE1, AXIN1, FEM1C, OCIAD1, MTG2, CENPB, MED20, CD320, VAMP8, NUB1, PMF1-BGLAP, ARF3, DNAJC5, SEC14L3, NIBAN2, MTSS2, RIPOR2,
TCF15, TPGS1, SMAP1, C12orf43, ANO2, BRD9, SNX24, POLR3E, UTP14A, CCZ1B, RNF40, CDCA2, WWP2, CUL3, DHX15, CPSF2, DIMT1, SMIM3, RPL30, DDX51, PTPRA, XRCC5, CISD1, SFPQ, ATG2A,
SLC31A1, CSKMT, ATIC, IRAK1, LEPROT, DNASE1, RNF103-CHMP3, RPL34, RAB10, LUZP1, SPSB3, PSMD1, PRXL2C, GNB1, PXDN, NPEPPS, DDAH2, CKB, AMOTL1, HNRNPD, SLC39A11, MGAT5B, CATSPER1, MTOR, MANF,
ABLIM1, DCTN4, SLC9D1, GCLM, SNX3, UBE2J2, DCP1B, IDH1, STARD3, SLC12A4, PSMD11, USP11, DKK3, PPOX, DHX33, NSMCE2, MELK, POLA2, TOX4, RAD23B, HLA-A, TGFBR2, FBH1, CDK1, NUDT16,
TMEM255B, MRPL38, POMZP3, CCDC25, GAA, PHAX, RIMKLB, RPL14, TPM1, ACAD8, FES, PER3, NCBP2, PAFAH1B1, DNAJC7, HYLS1, B3GALT6, PDXDC1, CSRNP1, PABPN1, C1orf174, TMEM185B, GLYAT, TIMM9, SCAF1,
PLXNA3, NBDY, PPP1R14C, BAG2, NIPSNAP1, HSP90AB1, SLC12A9, ALDH9A1, HPS6, CCDC22, PI4K2A, EHBP1L1, ADD3, RBCK1, WBP11, APEX1, SDHA, AIF1L, DHX8, GPR39, KRIT1, SIRPA, RHOA, ZNF580, ARRB2,
MDP1, IMMP1L, SLC41A1, COPS7B, FPGS, RPS29, OAZ2, SACK1H, HSPD1, DNAJC19, ZBED3, RAB11FIP1, RABGGTA, OSMR, RAB22A, SRI, TMEM230, STARD4, YDJC, METTL21A, PEX2, ANAPC7, GTF2H1, STX16, CCDC3,
DR1, MDH2, THUMPD3, NSUN2, ARL8B, IL13RA1, TYRO3, YAF2, MPZL1, ORC4, TTPAL, NOA1, IFITM2, SLMAP, RPL4, PTBP1, CSTF2, DHRSX, COXFA4, ERC2, RNASEH2A, PHACTR4, TIMM21, PLPP4, RRAS2,
HNRNPAB, SMIM26, NSMCE1, PNRC2, RPS23, NAE1, VANGL1, TUBB6, PANK2, GTF2IRD1, MZT1, MTHFD1, MFAP5, GAS2L1, CLDND1, HINT1, PLEKHA8, AVEN, MRPS14, HAT1, GTF3C6, GDPD5, INO80, TMEM179B, PLXNB1,
ALKBH6, PNO1, CACNA1A, MRAS, TTF1, SRR, RBPJ, RPIA, CDCA7L, GCN1, MTHFD2, RSAD1, GNPNAT1, CREM, CSTF1, ACTN1, DDX1, MTMR10, ST6GALNAC6, KLHL36, EXOSC5, UBE2L5, STRA6, ZC3H18, LMNB2,
JPT2, CLCC1, ATMIN, MTFR1L, ZNF473, SEC11A, PYM1, MNT, SPACA9, EZR, GOLGA7, TRAPPC2, KDM5A, MFN1, PKNOX1, PER1, ENOPH1, SEMA3F, MTMR2, PYURF, KNOP1, RNF121, TOP1, TMEM69, SARNP,
NAA40, PPM1J, BLMH, DTD2, GPRASP2, VTI1B, EIF3M, SLC20A1, CNIH1, HMMR, DPY19L1, TCEA1, CSTF3, SH3GLB2, VAPB, MIMS1, YWHAH, AQP11, GABARAPL1, ID1, NUDC, EDN2, KPNB1, XPO7, IRF2BPL,
BABAM2, PPFIA1, TMEM59, NUP85, IDH3B, ARF1, AIG1, ANO6, NADK2, PDCD6IP, CYB561, C17orf58, PAGE2, FSTL1, ATP6V0D1, NCOA3, WDR3, B4GALT2, CCT5, PXYLP1, MBTPS1, EGFL8, GRSF1, EFNA1, OAT,
STMN3, TSC22D3, PRKCA, FBXO22, TPST1, RNF185, MRPL16, CDC42EP3, CHCHD3, RCN1, MRPL58, PXMP4, SPATS2L, RASSF7, KANK2, NUMBL, DVL2, DMKN, TMEM107, TPCN2, ARHGEF26, HENMT1, CC2D2A, SATB2, NES,
LRRC42, UPF1, SNX2, UMPS, CYB5D2, SACK1D, RAPH1, NOL11, HDLBP, VRK2, CEBPD, CLTA, CHST6, C19orf73, TMEM259, MOCS3, BRSK1, DTD1, EIF2B1, DUSP3, KHDC1, SLC6A16, GMPR2, CAPN15, RBMS3,
HIGD2A, SCAF4, TCHP, TMEM126A, MRPL12, GFOD2, FAF1, LSM3, RPS10-NUDT3, ANKRD52, PIAS3, MTHFSD, TMEM25, INCENP, HNRNPUL1, PARP12, RPL13A, NUP98, ACOT8, FAR1, PRIM1, CCT7, EMC10, CUL4A, RAMACL,
GPX8, MRPL49, ITFG2, DUS3L, RPL7L1, EMP1, PPP2R2A, DPH2, UBE2G1, DYNLL2, GRINA, UBE2S, ZNHIT6, TP53RK, RP9, PLK1, NUP188, LARP6, ORMDL1, ADGRG1, COL4A2, PPIL1, KDELR3, ZNF227, LITAF,
BUD31, ERBIN, CDV3, SAFB, PRKCI, GPKOW, ARL17B, POLR1A, SEC13, ABHD16A, MAP3K20, ALPL, TRMT5, GM2A, DHODH, COL5A1, CRIM1, OSBPL9, NRF1, PHIP, RPL31, RPL12, ELF4, SNRNP35, IPO5,
NXT1, JPH3, TGM1, RPSA, EXO5, DST, MED10, SPC24, TOMM34, PLXND1, NHP2, RPS3, MT2A, SETD5, NRAS, SERPINE1, CCDC117, KIF3C, TOP2B, ZSCAN25, ABHD12, ANKIB1, LPGAT1, PCYOX1, THAP12,
MNAT1, SUPT4H1, GOPC, PDPK1, SMPD1, JMJD7-PLA2G4B, EMID1, HMGN2, PSMB8, BCAT2, PCK2, BIRC5, PTMA, UACA, YLPM1, SCARB1, PHYKPL, KPTN, HOXB7, PTRH2, AKAP8, EIF3E, SOCS5, STPG1, CSNK1A1,
DTL, DNAJA2, C15orf40, SLC25A1, PSMD12, STK24, PTPN14, PEX19, ABHD14A, ACTL6A, GPSM2, ATP6V0E1, TGIF2, ALCAM, HMGB3, MGAT5, ADD1, UMAD1, BFAR, MAP2K4, ZNF605, PBK, C1orf122, BEX3, PGK1,
MEX3D, LANCL1, SUDS3, KMT2A, KLHDC2, HACD1, SFMBT1, RPS4X, CAMKK2, AP2M1, SMARCA1, NARS2, IFRD2, ANLN, RIN3, DNAJC13, MRFAP1, ANP32E, SELENOS, WSB2, ANKHD1-EIF4EBP3, RPS6, NIPAL3, TMEM160, DEMA1,
RBFA, TMEM141, SCARB2, STIM1, CAPN1, RPS8, PPP2R1B, ZNF133, GPC4, DDI2, HDHD5, CNN2, SBF1, ATP6V0B, LPCAT4, LAMTOR5, SHB, CERK, FJX1, CCT4, P4HTM, IFFO2, SEMA6B, CHMP6, PDE4A,
COIL, GNL3, TOP1MT, RAB5A, LMF2, RFX2, KHDRBS3, ACAD9, TSR1, DBNL, TXNL1, SEL1L, EDIL3, XPNPEP1, SAMD11, USP1, SLC35F5, OXSR1, EDEM2, PCBP4, CABLES2, USP32, SRPK2, ASXL1, THRAP3,
CPSF7, PJA1, PITHD1, SRSF11, SYCE1L, PRKACB, ARPIN-AP3S2, NUP42, SNCA, PRMT6, ADNP2, PITRM1, VPS35L, FBXO7, ARPC1B, SQLE, RBBP8, FASN, INSIG1, VPS8, ZBTB20, BET1L, FZD1, CUL1, OSGIN2,
TNFAIP1, TBC1D22B, SSBP4, IRS1, UEVLD, BCL9L, ESYT2, CWC15, SLC35A4, RNF141, PTAR1, PLEKHO1, GPBP1L1, ARAP1, FAM117A, TBC1D20, PLS3, TULP3, DCP2, PML, PRPF38A, SRRM5, EPC1, RASL10B, PSME4,
ATL3, ABL2, PSEN1, CRYAB, TRO, ANKFY1, WDR70, MEA1, ZDHHC7, GNG12, NPM3, SRPK1, VHL, ARL4A, CBX2, LRRC8A, GCC1, CGGBP1, CYFIP1, COA7, LTV1, DMAP1, SSRP1, RPP14, IL11RA,
MGAT4B, SRSF4, GTF2E1, MTA2, PSMB5, MSH5, ERCC6L2, PLXNA1, SLC25A32, PTPN12, RPS11, GPATCH3, ERC1, SLC66A1, NCBP3, URB2, NFKBIZ, ABHD11, TRABD, MMS19, NBR1, LAMC2, DNAJB6, RHEB, DGAT2,
MYO1B, RPEL1, RITA1, PRPSAP2, SACM1L, HOMER3, PCNX4, BORCS7, ACVR2B, ASRGL1, HSCB, WDHD1, MID1IP1, DVL3, DNPEP, PMEPA1, PTK2, DIPK1A, JUND, UBE2Z, KANK1, TBL1XR1, SPATA24, PTPN1, HSD17B14,
FBLIM1, LUC7L2, GLIS2, MLF1, ATG13, SUMO4, PODXL, DDX11, TUBGCP5, INPP5F, ARID5A, CIZ1, KRT7, SHMT2, KDM4A, CBX5, XRN2, GAK, SCFD1, HPS1, USP24, CCDC97, DAAM2, CLTB, CMC4,
SLC67A1, RRAGC, INO80C, DDX6, TM7SF3, SLC25A11, CCDC112, SUPT20H, ZNF593, BAZ1A, NAIF1, ZKSCAN1, PTPRJ, NOC2L, USP54, MAN2A1, NANP, MICU1, AP3M1, MRPS6, NAA15, HDDC3, TMEM37, EIF4H, FGF11,
RNF169, PPP2R5D, ZNF121, CTDSPL2, XPC, DAND5, OSBPL10, SPTSSA, LCOR, PLK2, NCAPH, CHCHD2, SLC25A12, ETF1, CYB561A3, DGKA, ATP5F1E, ZNF771, GNL1, DHRS11, PKD1, NAXD, MXI1, CST3, SLC25A22,
ZNF496, GPR162, NEU3, CWC27, CUTC, UPP1, STAT6, PPP1R8, SYF2, DHRS1, CTCF
